LJP005 MDAMB231 24H-XMD16-144-3.33
Homo sapiens, Enrichr library LINCS L1000 Chem Pert

Set type: genes differentially expressed after treatment with a drug or compound
Resource: https://clue.io/

Up-regulated or higher (44):
- H2AC6 (H2A clustered histone 6)
- PEG10 (paternally expressed 10)
- FABP4 (fatty acid binding protein 4)
- KIF2C (kinesin family member 2C)
- TGFBR3 (transforming growth factor beta receptor 3)
- ACKR3 (atypical chemokine receptor 3)
- GSE1 (Gse1 coiled-coil protein)
- SSR4 (signal sequence receptor subunit 4)
- FHL1 (four and a half LIM domains 1)
- SULT1C2 (sulfotransferase family 1C member 2)
- PLIN2 (perilipin 2)
- RRAGC (Ras related GTP binding C)
- ARMCX2 (armadillo repeat containing X-linked 2)
- TUBA1A (tubulin alpha 1a)
- FOSB (FosB proto-oncogene, AP-1 transcription factor subunit)
- QPCT (glutaminyl-peptide cyclotransferase)
- BNIP3 (BCL2 interacting protein 3)
- ALDOB (aldolase, fructose-bisphosphate B)
- KDM3A (lysine demethylase 3A)
- CCNG2 (cyclin G2)
- LGMN (legumain)
- TNNT1 (troponin T1, slow skeletal type)
- CCDC85B (coiled-coil domain containing 85B)
- TMEM135 (transmembrane protein 135)
- DMBT1 (deleted in malignant brain tumors 1)
- DNAJB9 (DnaJ heat shock protein family (Hsp40) member B9)
- LAGE3 (L antigen family member 3)
- STXBP1 (syntaxin binding protein 1)
- BEX1 (brain expressed X-linked 1)
- LIMCH1 (LIM and calponin homology domains 1)
- VAT1 (vesicle amine transport 1)
- PDCD4 (programmed cell death 4)
- RPL31 (ribosomal protein L31)
- MIR22HG (MIR22 host gene)
- YPEL5 (yippee like 5)
- RAB29 (RAB29, member RAS oncogene family)
- CREB1 (cAMP responsive element binding protein 1)
- TSC22D3 (TSC22 domain family member 3)
- SLC16A6 (solute carrier family 16 member 6)
- ADAMTS1 (ADAM metallopeptidase with thrombospondin type 1 motif 1)
- WIPI1 (WD repeat domain, phosphoinositide interacting 1)
- MMP1 (matrix metallopeptidase 1)
- ASMTL (acetylserotonin O-methyltransferase like)
- HSPB8 (heat shock protein family B (small) member 8)

Down-regulated or lower (54):
UBE2C, SUV39H1, IRS2, SFRP4, SORBS3, THBS1, MICAL2, ANO1, FEN1, MCM6, KRT5, NSD2, TMPO, COL10A1, FOXM1, TYMS, RBBP8, ALDH1A3, ARHGDIB, EYA2, SPATS2L, CSE1L, PCLAF, MCM4, CDC25A,
KIF18B, TOP2A, MELK, PLXNA2, IGFBP4, MCM10, LY6D, RRM2, HOXB7, S100P, CDC6, CDCA4, LEF1, MCM5, SERPINE1, NIBAN1, MCM3, GINS2, ZWINT, PARP2, RFC5, CDC45, DDB2, LMNB1, MTHFD1,
MCM2, HMGCS2, RPIA, CA2
